Abiraterone acetate_NCI-H460
Homo sapiens, Harmonizome dataset Tahoe Therapeutics Tahoe 100M Perturbation Atlas

Abiraterone acetate perturbation in NCI-H460 cell line (Tahoe Therapeutics)

Set type: drug perturbation
Association: gene-drug perturbation associations by differential expression of gene following drug perturbation
Measurement: gene expression by RNA-seq

Increased expression (100):
IGFBP3 EFNA5 LIMCH1 ADAMTS6 RASSF8 FTH1 DCBLD2 COL4A6 SEMA3A MYOF CTSC DNER PTEN SAMD4A NPAS2 TRIO TBC1D8 CRIM1 GDA HLA-C SRRM2 EPB41L3 SDK1 CD109 SERPINE2
ARHGAP29 CUL4A HSPA8 DPYD ZEB2 MON2 EIF4H NEK7 PTPN12 RTN1 RPL3 ATP13A3 COL4A5 DST HERC4 RTN4 ENAH TFPI CSGALNACT1 PID1 MAP4K4 RAD51B ITGBL1 NCEH1 FLNA
BCAR3 PRRC2A S100A6 AOPEP SP3 AVL9 GRB10 LAMA5 EPHA4 EFEMP1 CCDC88A ARHGEF28 THSD4 ITGB5 PPFIA4 DNMBP NHS DDX60 EEF1A1 HJURP FBXL13 ARID1A PRKAB2 KIRREL1 THOC2
DCAF8 PIAS2 LOC112694756 RIC1 SATB2 MFF NHSL1 CEP170 GOLGA2 MARCHF1 FBXL5 CSNK1A1 FN1 CHD1L SNCA CTIF SLC25A6 PAG1 RBM26 MOSMO METTL15 FNDC3B MYPN YEATS2 IWS1

Decreased expression (100):
- GAPDH (glyceraldehyde-3-phosphate dehydrogenase)
- PDE4D (phosphodiesterase 4D)
- CD55 (CD55 molecule (Cromer blood group))
- HSP90B1 (heat shock protein 90 beta family member 1)
- HSPA5 (heat shock protein family A (Hsp70) member 5)
- TPT1 (tumor protein, translationally-controlled 1)
- PTMA (prothymosin alpha)
- NAMPT (nicotinamide phosphoribosyltransferase)
- VIM (vimentin)
- CYP1B1 (cytochrome P450 family 1 subfamily B member 1)
- TXNRD1 (thioredoxin reductase 1)
- RPS24 (ribosomal protein S24)
- DPP10 (dipeptidyl peptidase like 10)
- HSP90AA1 (heat shock protein 90 alpha family class A member 1)
- SPOCK1 (SPARC (osteonectin), cwcv and kazal like domains proteoglycan 1)
- CXCL8 (C-X-C motif chemokine ligand 8)
- FTL (ferritin light chain)
- TMSB10 (thymosin beta 10)
- RPS23 (ribosomal protein S23)
- SLC39A8 (solute carrier family 39 member 8)
- RPS6 (ribosomal protein S6)
- RPS8 (ribosomal protein S8)
- PITPNC1 (phosphatidylinositol transfer protein cytoplasmic 1)
- RPL31 (ribosomal protein L31)
- RPLP1 (ribosomal protein lateral stalk subunit P1)
- RPL37A (ribosomal protein L37a)
- PM20D1 (peptidase M20 domain containing 1)
- RPL7A (ribosomal protein L7a)
- INHBA (inhibin subunit beta A)
- SH3KBP1 (SH3 domain containing kinase binding protein 1)
- TFPI2 (tissue factor pathway inhibitor 2)
- RPL36A (ribosomal protein L36a)
- CANX (calnexin)
- B2M (beta-2-microglobulin)
- EIF1 (eukaryotic translation initiation factor 1)
- PKM (pyruvate kinase M1/2)
- RPS29 (ribosomal protein S29)
- ENO1 (enolase 1)
- ATP1B3 (ATPase Na+/K+ transporting subunit beta 3)
- BASP1 (brain abundant membrane attached signal protein 1)
- HSPD1 (heat shock protein family D (Hsp60) member 1)
- HLA-B (major histocompatibility complex, class I, B)
- SQSTM1 (sequestosome 1)
- GRAMD1B (GRAM domain containing 1B)
- ASPH (aspartate beta-hydroxylase)
- NUCKS1 (nuclear casein kinase and cyclin dependent kinase substrate 1)
- RPS27A (ribosomal protein S27a)
- PABPC1 (poly(A) binding protein cytoplasmic 1)
- NAP1L1 (nucleosome assembly protein 1 like 1)
- SCD (stearoyl-CoA desaturase)
- RPS13 (ribosomal protein S13)
- RPS25 (ribosomal protein S25)
- RPLP2 (ribosomal protein lateral stalk subunit P2)
- NALF1 (NALCN channel auxiliary factor 1)
- PGK1 (phosphoglycerate kinase 1)
- RPS19 (ribosomal protein S19)
- PDE10A (phosphodiesterase 10A)
- CTSL (cathepsin L)
- RAB3B (RAB3B, member RAS oncogene family)
- PLEKHA5 (pleckstrin homology domain containing A5)
- RPL26 (ribosomal protein L26)
- UBC (ubiquitin C)
- EZR (ezrin)
- ABL2 (ABL proto-oncogene 2, non-receptor tyrosine kinase)
- S100A10 (S100 calcium binding protein A10)
- LDHA (lactate dehydrogenase A)
- RPL38 (ribosomal protein L38)
- RPS16 (ribosomal protein S16)
- PDIA3 (protein disulfide isomerase family A member 3)
- RPL19 (ribosomal protein L19)
- RPLP0 (ribosomal protein lateral stalk subunit P0)
- SOD2 (superoxide dismutase 2)
- SLC7A11 (solute carrier family 7 member 11)
- HSPA9 (heat shock protein family A (Hsp70) member 9)
- HSP90AB1 (heat shock protein 90 alpha family class B member 1)
- MAP1B (microtubule associated protein 1B)
- RPS12 (ribosomal protein S12)
- CADM2 (cell adhesion molecule 2)
- NT5C2 (5'-nucleotidase, cytosolic II)
- P4HB (prolyl 4-hydroxylase subunit beta)
- MAP7 (microtubule associated protein 7)
- SLC2A3 (solute carrier family 2 member 3)
- SOX4 (SRY-box transcription factor 4)
- NCOA7 (nuclear receptor coactivator 7)
- ACTG1 (actin gamma 1)
- LSAMP (limbic system associated membrane protein)
- NR4A3 (nuclear receptor subfamily 4 group A member 3)
- PDE3A (phosphodiesterase 3A)
- P3H2 (prolyl 3-hydroxylase 2)
- RPS15 (ribosomal protein S15)
- EIF4A1 (eukaryotic translation initiation factor 4A1)
- RPS11 (ribosomal protein S11)
- EXT1 (exostosin glycosyltransferase 1)
- GNAS (GNAS complex locus)
- IER3 (immediate early response 3)
- IL6 (interleukin 6)
- RSL1D1 (ribosomal L1 domain containing 1)
- MAML3 (mastermind like transcriptional coactivator 3)
- RPL11 (ribosomal protein L11)
- RHOB (ras homolog family member B)
